# Lipoic acid_hTERT-HPNE

Organism: Homo sapiens
Source: Harmonizome dataset Tahoe Therapeutics Tahoe 100M Perturbation Atlas
Set type: drug perturbation
Association: gene-drug perturbation associations by differential expression of gene following drug perturbation
Measurement: gene expression by RNA-seq

Lipoic acid perturbation in hTERT-HPNE cell line (Tahoe Therapeutics)

Increased expression (100):
- FN1 (fibronectin 1)
- HSP90B1 (heat shock protein 90 beta family member 1)
- HSPA5 (heat shock protein family A (Hsp70) member 5)
- KCNMA1 (potassium calcium-activated channel subfamily M alpha 1)
- HIPK2 (homeodomain interacting protein kinase 2)
- NALF1 (NALCN channel auxiliary factor 1)
- GBE1 (1,4-alpha-glucan branching enzyme 1)
- CD44 (CD44 molecule (IN blood group))
- FNDC3A (fibronectin type III domain containing 3A)
- NAA16 (N-alpha-acetyltransferase 16, NatA auxiliary subunit)
- ROBO2 (roundabout guidance receptor 2)
- MAP4K4 (mitogen-activated protein kinase kinase kinase kinase 4)
- HDAC9 (histone deacetylase 9)
- EGFR (epidermal growth factor receptor)
- ASPH (aspartate beta-hydroxylase)
- TANC2 (tetratricopeptide repeat, ankyrin repeat and coiled-coil containing 2)
- ANKRD28 (ankyrin repeat domain 28)
- JARID2 (jumonji and AT-rich interaction domain containing 2)
- MYO10 (myosin X)
- INTS6 (integrator complex subunit 6)
- SEL1L (SEL1L adaptor subunit of SYVN1 ubiquitin ligase)
- GLIS3 (GLIS family zinc finger 3)
- MAGI2 (membrane associated guanylate kinase, WW and PDZ domain containing 2)
- AMOTL1 (angiomotin like 1)
- PRELID2 (PRELI domain containing 2)
- HIVEP2 (HIVEP zinc finger 2)
- ADAMTS16 (ADAM metallopeptidase with thrombospondin type 1 motif 16)
- PDE4D (phosphodiesterase 4D)
- ZBTB38 (zinc finger and BTB domain containing 38)
- GOLGB1 (golgin B1)
- ZSWIM6 (zinc finger SWIM-type containing 6)
- RAD51B (RAD51 paralog B)
- BNIP3L (BCL2 interacting protein 3 like)
- LTBP1 (latent transforming growth factor beta binding protein 1)
- ATM (ATM serine/threonine kinase)
- AEBP2 (AE binding protein 2)
- ARHGAP22 (Rho GTPase activating protein 22)
- IMMP2L (inner mitochondrial membrane peptidase subunit 2)
- ATP2B1 (ATPase plasma membrane Ca2+ transporting 1)
- EEF1A1 (eukaryotic translation elongation factor 1 alpha 1)
- SH3RF1 (SH3 domain containing ring finger 1)
- DGKI (diacylglycerol kinase iota)
- DNAJC3 (DnaJ heat shock protein family (Hsp40) member C3)
- SMYD3 (SET and MYND domain containing 3)
- ZBTB20 (zinc finger and BTB domain containing 20)
- ATXN1 (ataxin 1)
- NAV2 (neuron navigator 2)
- KIAA1217 (KIAA1217)
- BBS9 (Bardet-Biedl syndrome 9)
- N4BP2L2 (NEDD4 binding protein 2 like 2)
- STC2 (stanniocalcin 2)
- ASCC3 (activating signal cointegrator 1 complex subunit 3)
- EXOC6B (exocyst complex component 6B)
- PTPN1 (protein tyrosine phosphatase non-receptor type 1)
- JAK1 (Janus kinase 1)
- DNMBP (dynamin binding protein)
- DNER (delta/notch like EGF repeat containing)
- NPAS2 (neuronal PAS domain protein 2)
- PHF3 (PHD finger protein 3)
- PCBP3 (poly(rC) binding protein 3)
- PHC2 (polyhomeotic homolog 2)
- NIBAN1 (niban apoptosis regulator 1)
- TRPC1 (transient receptor potential cation channel subfamily C member 1)
- P4HB (prolyl 4-hydroxylase subunit beta)
- COG6 (component of oligomeric golgi complex 6)
- FRMPD4 (FERM and PDZ domain containing 4)
- PTPRM (protein tyrosine phosphatase receptor type M)
- HSPA8 (heat shock protein family A (Hsp70) member 8)
- SH3PXD2A (SH3 and PX domains 2A)
- SAMD4A (sterile alpha motif domain containing 4A)
- LRBA (LPS responsive beige-like anchor protein)
- RABGEF1 (RAB guanine nucleotide exchange factor 1)
- ANK2 (ankyrin 2)
- RERE (arginine-glutamic acid dipeptide repeats)
- NDEL1 (nudE neurodevelopment protein 1 like 1)
- HERPUD1 (homocysteine inducible ER protein with ubiquitin like domain 1)
- ELL2 (elongation factor for RNA polymerase II 2)
- WNT2B (Wnt family member 2B)
- NOTCH2 (notch receptor 2)
- PALM2AKAP2 (PALM2 and AKAP2 fusion)
- NR3C1 (nuclear receptor subfamily 3 group C member 1)
- MDM2 (MDM2 proto-oncogene)
- ALPK1 (alpha kinase 1)
- HYOU1 (hypoxia up-regulated 1)
- CLIP2 (CAP-Gly domain containing linker protein 2)
- MYH9 (myosin heavy chain 9)
- TXNIP (thioredoxin interacting protein)
- PLPP3 (phospholipid phosphatase 3)
- ITGA2 (integrin subunit alpha 2)
- METTL15 (methyltransferase 15, mitochondrial 12S rRNA N4-cytidine)
- ADAM32 (ADAM metallopeptidase domain 32)
- LRRC49 (leucine rich repeat containing 49)
- GALK2 (galactokinase 2)
- VGLL3 (vestigial like family member 3)
- CLIC4 (CLIC family member 4)
- ARHGAP31 (Rho GTPase activating protein 31)
- PMM2 (phosphomannomutase 2)
- HERC4 (HECT and RLD domain containing E3 ubiquitin protein ligase 4)
- GLRX (glutaredoxin)
- DSCAM (DS cell adhesion molecule)

Decreased expression (100):
- VIM (vimentin)
- COL1A1 (collagen type I alpha 1 chain)
- INHBA (inhibin subunit beta A)
- GAPDH (glyceraldehyde-3-phosphate dehydrogenase)
- COL1A2 (collagen type I alpha 2 chain)
- STC1 (stanniocalcin 1)
- COL6A3 (collagen type VI alpha 3 chain)
- SPARC (secreted protein acidic and cysteine rich)
- EMP1 (epithelial membrane protein 1)
- COL6A2 (collagen type VI alpha 2 chain)
- MMP1 (matrix metallopeptidase 1)
- ADM (adrenomedullin)
- TM4SF1 (transmembrane 4 L six family member 1)
- TMSB10 (thymosin beta 10)
- ATP13A3 (ATPase 13A3)
- FTL (ferritin light chain)
- FAM13A (family with sequence similarity 13 member A)
- ADGRB3 (adhesion G protein-coupled receptor B3)
- CAVIN1 (caveolae associated protein 1)
- PAPPA (pappalysin 1)
- ACTG1 (actin gamma 1)
- CXCL8 (C-X-C motif chemokine ligand 8)
- UACA (uveal autoantigen with coiled-coil domains and ankyrin repeats)
- IER3 (immediate early response 3)
- COL3A1 (collagen type III alpha 1 chain)
- PTMA (prothymosin alpha)
- MMAB (metabolism of cobalamin associated B)
- TPM4 (tropomyosin 4)
- COL6A1 (collagen type VI alpha 1 chain)
- CAV1 (caveolin 1)
- CALU (calumenin)
- SOD2 (superoxide dismutase 2)
- RICTOR (RPTOR independent companion of MTOR complex 2)
- VCAN (versican)
- P4HA1 (prolyl 4-hydroxylase subunit alpha 1)
- CALD1 (caldesmon 1)
- B2M (beta-2-microglobulin)
- GREM1 (gremlin 1, DAN family BMP antagonist)
- PRR16 (proline rich 16)
- FSTL1 (follistatin like 1)
- MED13L (mediator complex subunit 13L)
- HLA-B (major histocompatibility complex, class I, B)
- POTEF (POTE ankyrin domain family member F)
- ATP8B1 (ATPase phospholipid transporting 8B1)
- RPLP1 (ribosomal protein lateral stalk subunit P1)
- CDH13 (cadherin 13)
- NDRG1 (N-myc downstream regulated 1)
- HILPDA (hypoxia inducible lipid droplet associated)
- INSIG1 (insulin induced gene 1)
- CCND1 (cyclin D1)
- BHLHE40 (basic helix-loop-helix family member e40)
- USP3 (ubiquitin specific peptidase 3)
- KDM3A (lysine demethylase 3A)
- S100A6 (S100 calcium binding protein A6)
- AHNAK (AHNAK nucleoprotein)
- MAP4K5 (mitogen-activated protein kinase kinase kinase kinase 5)
- RLF (RLF zinc finger)
- OXR1 (oxidation resistance 1)
- ADAMTS12 (ADAM metallopeptidase with thrombospondin type 1 motif 12)
- TMSB4X (thymosin beta 4 X-linked)
- SPAG9 (sperm associated antigen 9)
- SEPTIN11 (septin 11)
- PLOD2 (procollagen-lysine,2-oxoglutarate 5-dioxygenase 2)
- PABPC1 (poly(A) binding protein cytoplasmic 1)
- LOC112694756 (uncharaterized LOC112694756)
- SIPA1L3 (signal induced proliferation associated 1 like 3)
- ITGB1 (integrin subunit beta 1)
- PGK1 (phosphoglycerate kinase 1)
- ABI3BP (ABI family member 3 binding protein)
- PRSS23 (serine protease 23)
- ARPC2 (actin related protein 2/3 complex subunit 2)
- SLC8A1 (solute carrier family 8 member A1)
- ERRFI1 (ERBB receptor feedback inhibitor 1)
- RPL34 (ribosomal protein L34)
- MAP3K2 (mitogen-activated protein kinase kinase kinase 2)
- PRKG1 (protein kinase cGMP-dependent 1)
- PITPNC1 (phosphatidylinositol transfer protein cytoplasmic 1)
- DDIT4 (DNA damage inducible transcript 4)
- PMAIP1 (phorbol-12-myristate-13-acetate-induced protein 1)
- FBN1 (fibrillin 1)
- UBA6 (ubiquitin like modifier activating enzyme 6)
- RAI14 (retinoic acid induced 14)
- TNPO1 (transportin 1)
- WDR45B (WD repeat domain 45B)
- SEPTIN7 (septin 7)
- PKM (pyruvate kinase M1/2)
- NAMPT (nicotinamide phosphoribosyltransferase)
- ARHGAP21 (Rho GTPase activating protein 21)
- P4HA2 (prolyl 4-hydroxylase subunit alpha 2)
- IGFBP4 (insulin like growth factor binding protein 4)
- DKK3 (dickkopf Wnt signaling pathway inhibitor 3)
- TAF1D (TATA-box binding protein associated factor, RNA polymerase I subunit D)
- LGALS1 (galectin 1)
- TNFAIP3 (TNF alpha induced protein 3)
- REV3L (REV3 like, DNA directed polymerase zeta catalytic subunit)
- HSP90AB1 (heat shock protein 90 alpha family class B member 1)
- KPNB1 (karyopherin subunit beta 1)
- PRRX1 (paired related homeobox 1)
- NUP58 (nucleoporin 58)
- JUN (Jun proto-oncogene, AP-1 transcription factor subunit)
